Organism: Homo sapiens
Source: Enrichr library LINCS L1000 Chem Pert
Set type: genes differentially expressed after treatment with a drug or compound
Resource: https://clue.io/

Up-regulated or higher (115):
ABCC6 ACADL ADAR ADCY9 ADD3 ADH5 AFF1 AGRN AKAP13 AKR1C2 ALDH3B1 ALDH7A1 ALG12 ALPG ANKRD26 ANXA2P2 AP1S1 APAF1 ARHGEF3 ARID4B ASRGL1 ATF4 ATP11B ATP6V0E1 ATRAID
BABAM2 BCAS3 BICD2 BLNK BLOC1S1 BRD3OS BTF3P11 C1orf56 C5 CA14 CACYBP CALM1 CAPRIN1 CARMIL1 CBLL1 CCDC144A CDC14B CDC20 CENPN CFH CGREF1 CLCN7 CLCNKB CLEC4M COQ8A
CRTC3 CRY2 CTSE DCC DENR DHX9 DICER1 DKFZP434A062 DSG2 EPN2 FOSL1 FRS3 FUBP1 GAPDH GCLC GHRHR GPRASP3 H2BC21 H4C4 HDGFL3 HESX1 HMBS IDS IFI44L IGF1R
IGHM IL27RA IMPDH1 ITGA7 KAT2B KATNA1 KRT31 LAMC3 MAGEB2 MAGOHB MARS1 MSX1 MTCL1 MTMR7 NABP2 NAXD NCOA1 NOTCH1 NR2E3 PARD3 PARM1 PLPBP PLS1 PRKAG2 PTK2B
PTPRC PTPRF PVALB PVR RASGRF1 RBM6 RPA2 SGF29 SPIDR SSBP2 TRIM13 TRIM2 XK ZNF132 ZNF335

Down-regulated or lower (35):
BCAM, HBB, TCF12, ADCY2, BNC2, ALX3, IDE, PAXBP1, FBXW12, RRP1B, LPGAT1, CTDSP1, INHBE, ATP2B2, ADAM18, DSC3, NOSIP, FN1, ALDOA, ACO2, CLDN18, HLA-DMA, URI1, BEX4, RFX5,
PDE4DIP, CLEC1B, FKBP4, ASGR1, APC2, EPS15, CTDP1, GP2, EED, DIPK2B

Set: CPC019 MCF7 6H-BRD-K51556300-10.0
